Organism: Homo sapiens
Source: CM4AI KOLF21J CRISPRi Gene Perturbation Atlas, Harmonizome

Up-regulated genes (271):
RPP30, OLIG1, WDFY4, KL, SSTR5, GAB2, ARMCX3, HIGD1C, PCDHGA1, GPRC5A, SPI1, MAG, GALNT5, C11orf16, RGS13, PRR4, CARD18, CDSN, TRIM45, IRF2, EDN3, KCNRG, PDZRN4, FGF21, SEMA7A,
TMEM250, LAMP3, ACAN, CARNS1, CXCR6, AQP6, RNF170, LDB3, SUPT20HL1, UCN, ADH1A, ATP6V1G3, TBX20, MCHR1, TPTE, FLVCR1, HTR6, CIMIP4, TPPP3, ACRBP, SKOR2, CATSPERT, SYT15, ZAR1L, IRX1,
CFB, DNAAF8, GGN, GRM7, WIPF3, KCNIP3, C8orf48, CPSF4L, ZSCAN5B, CASQ1, RFPL3, GDF15, TMEM150B, TNR, TCAP, TMEM40, C2CD4B, CGB2, KIAA0825, RAPGEF4, ADAMTSL2, PTCHD4, PAX2, WNT3A, PTH2,
ZSCAN4, DLK2, TCIM, AQP1, CCR8, PEAK1, CATSPERZ, COXFA4L2, RAX, ZMYND10, HORMAD1, H2AC16, VPS53, NEK8, GOLGA8J, CDK20, ZNF274, RGSL1, ASPDH, DCST1, IGF2BP1, ALOX12B, IRX4, SERPINE1, FGF20,
C5orf46, STX16, ADH6, BTN1A1, PTGES3L, TMPRSS11E, IQSEC2, MGAT1, LST1, PLG, LKAAEAR1, ARPC2, WDR47, TBC1D28, SYT4, PCDHGA3, BDKRB2, PRKD3, ARMH2, GBF1, CREB3L3, SPZ1, MYOZ2, ADAP1, GNGT2,
NKAPL, TIGIT, GTF2IRD1, KCNS1, PRSS54, SLC6A7, CRYBA1, NRGN, KLC3, CPA2, PRRT3, DPEP2NB, LGALS7B, DEFB124, HMX3, SPMIP7, SPHKAP, OLFML3, CALY, USP29, PTRH2, SDHD, PCDHGA11, CYP4A11, MS4A12,
ARHGAP1, GOLGA6L7, SFXN3, LMOD2, LRRC73, C9, IL36R, SLC24A4, ARHGAP39, NPAS4, OOSP3, SCAF8, ACKR1, ATF7IP2, OCSTAMP, NOTUM, WFDC11, HHEX, C1orf174, GAPDHS, IRF4, PTPRF, DCN, SLC6A18, PLAAT4,
WDR93, RNF220, PARS2, NPIPA6, TLR4, SLC6A12, KLHL6, UBA7, CFAP47, KCNMB2, SPOCK2, PWWP3B, TEX13C, PTCD2, TRPM2, SPHK1, SPATA45, RHEX, CMTR1, RTP4, TUBB8, DUOXA1, ZNF44, PLB1, IRF7,
FABP12, SOSTDC1, LONRF3, FOXD1, OXT, NNMT, ADGRD1, TBC1D10C, TTC22, ACOT4, GPATCH4, IKZF2, OR52N5, TMEM121B, ANAPC2, TEX53, FTO, P2RX3, A3GALT2, H3C13, DMRTC1B, MAJIN, CERS5, CXorf58, PCDHGA9,
ODF4, EVL, AWAT1, PSME2, EDDM3A, ZNF804B, OR1C1, TAT, KLLN, LRRK2, CRHBP, UTS2R, VEGFC, DMRTC1, FGL2, GPD1, LHPP, OR52I2, MYOC, OR10AG1, HAO2, MRAS, RHCG, SERPINB3, SPATA31H1,
CDC20B, DRC12, NIPSNAP1, FOXR1, PRPH, CDC16, SAMD15, CGB7, NANOS3, SCNN1G, DRD5, JSRP1, CIMIP3, IL36G, ESAM, PCM1, LCT, TLR7, GAL3ST2, OR2A25, NAPSA

Silenced gene: UAP1L1
